Set: Bambuterol
Species: Homo sapiens
Database: Enrichr library LINCS L1000 Chem Pert Consensus Sigs
Set type: genes differentially expressed after treatment with a drug or compound
Resource: https://maayanlab.cloud/sigcom-lincs/#/Download

Up-regulated or higher (246):
BBX, ID3, GSDME, MDFIC, PGK1, ITGA8, SLC10A3, PIEZO1, CDC42EP3, PITX1, MAGEA3, TARP, ADGRE5, DPYD, COL4A6, ENC1, DONSON, EDNRA, MRC2, GOLGA8A, PRKD1, PFKL, TM4SF1, MAGEA12, RASGRP1,
FXYD6, KLF2, DMXL2, GSTT1, PDZD2, FOXF2, DLK1, ABHD2, KRT18, MSMB, GLS, MAGEA6, HERC5, PKM, SRC, ATP8A1, TMEM100, TLR7, SLC25A24, OBSL1, E2F2, AP1S2, SNX10, MYH11, S100P,
IDH1, ACTC1, SMAD7, GPX3, RFC2, DSE, G3BP1, IL7R, KCNK3, CRISP3, CYBB, PKIA, TTC3, IRAK1, TRIP6, PTGER2, CPVL, NUDT4, CD52, GRAMD1B, ZFPM2, PBX3, PRKD3, SLC39A4, DDR2,
PIGP, DOCK4, SMC1A, SLC4A4, CHIT1, CSGALNACT1, NR2F1, ARMCX1, KLK3, FLNA, MYBPC1, CXCL9, TACC1, LGALS3BP, LGR4, WNT5A, PRMT1, CHRM3, OLR1, G6PD, PRELID3B, GNAS, UBE2G2, THBS1, DLD,
ATAD2, HAPLN1, SYNM, VIPR1, CLEC7A, CSRP2, CAP2, SSBP2, SLC14A1, MAPK6, COL4A3, TMPRSS2, LGALS1, NAP1L2, TCF21, EIF5A, DMTF1, NPR3, EIF2S3, IFITM3, FBP1, PAX6, IGLL1, RAP2A, DMD,
HOXB13, PALLD, DKK3, MGLL, L1CAM, SMAD6, SOWAHC, EEF1A2, PLAT, FABP7, IKZF1, PSCA, COL7A1, PRDX1, SIM2, DES, KIF14, FHOD3, WFDC1, IQGAP2, VDAC1, EPHA3, ACAT2, GPNMB, KRT19,
AGR2, PLXNA2, GKN1, PMEPA1, FGFR3, NKX3-1, AP2M1, PLAC8, UBE2M, S100A2, PDLIM3, BST2, LIMCH1, TMEM255A, KCNN4, AMIGO2, SUMO3, RHOBTB3, PCP4, KRT8, MRPS12, HSPA8, INAVA, GNB2, CTSE,
ADAMDEC1, FHL1, IGFBP5, LYPLA1, FGL2, EPS8L2, NIPSNAP2, IFRD2, NACC2, RSL1D1, ABCC5, ZC2HC1A, ITGAL, DAP, COG7, TGFB1, KLK2, FASN, EHBP1L1, AKR1B1, NPTX2, KANK2, KDELR1, FN1, KCNN2,
SNAI2, ID1, SLC35E1, SLC25A37, ACTG2, PIK3R1, CANT1, ZNF652, NR1D2, QPRT, NEFH, SLC2A4RG, CREB3L1, ALDOA, NUAK1, TBX2, FOXF1, AK4, TAGLN2, TFRC, OXR1, C7, EFNB2, STON1, HACD1,
MAP3K5, ACTB, PRKAR2B, USP7, ME1, KRT13, CHPT1, HNMT, ACSL3, DACT1, TNNC1, NDNF, SEMA3C, TLE5, CNN1, CTSZ, SLC35F2, C1QA, RIOK3, ABCC3, TMEM243

Down-regulated or lower (244):
ZNF586 MT1M CXCL2 TM4SF4 HGD ANPEP EPB41L4B DEFB1 FARS2 PDZD8 MT1H SYBU KRT2 PF4 FCGBP PTPRG UVRAG PI3 SERPINB2 RARRES1 PENK PSEN1 TMC5 DAXX LAMA3
RBP1 SERPINF1 MYB ELANE SMAD1 TMPRSS3 TGFBR2 TCTN2 CXCL8 TAC1 KLK5 F2RL1 MAPK14 CA12 GJA1 GLA FAR2 WFDC2 ETNK1 CXCL1 FGL1 CRABP2 LSG1 HABP2 MT2A
IGFBP2 ANGPTL4 QDPR TMEM45A COBL SCGB1D2 TCN1 ZBTB20 HBD XPNPEP1 RELB MMP3 ALCAM PCOLCE CCL20 RPS4Y1 TUBB2B PLSCR4 LSM5 ASS1 TIPARP RPS6KA5 ARHGAP26 UBE2A ASRGL1
SPEN CD248 LRIG1 MT1G MAOB IGFBP6 LAPTM4B MT1HL1 CASP7 GRIA2 ZHX2 ACSL5 ADGRG2 PDGFD GLDC CFB SERPINI1 AQP9 UGT2B28 CHEK2 GLCE SLC3A1 CYP26B1 CDKN1A SYT1
DRC9 ALDH1A1 CSTA TPST2 CYFIP2 TNFAIP6 KAZN SLC2A3 CTNNA2 ESR1 INSR MTUS1 AREG P4HTM KLK6 TGIF1 WBP1L RND3 BIN1 IFI27 ITIH1 IFNGR1 MT1X AGT KRT23
ITGA5 IDE CLDND1 FASTKD5 ISG20 PCDH9 AFTPH NDRG2 TAP1 CCNB1 BEX3 GATM CHI3L1 THBD HLA-DOB MSX1 IGF1 MAPK13 HMOX1 TFPI2 PAPSS1 NNMT CLU ABHD6 IL32
AZGP1 SCGB2A2 SCGB2A1 RAPGEF5 TOX3 CIAO3 SLC30A1 RAB40B CHMP6 APOD MMP7 SLC5A6 BSCL2 CEACAM1 ENPP4 CRIP1 SIK3 SPP1 HAL SERPING1 HSPA2 OLA1 RNASE1 FGB GEM
WDTC1 C4BPA MT1E NAT1 STEAP1 VTCN1 ARID5B SHTN1 TUBB2A CXCL14 SPON2 PRPF4 COL3A1 NDUFB8 BIRC3 ACTR1A MT1F CD93 CFI CDSN MMP19 TXNL4B DYNC1I2 CXCL5 RGCC
UCHL1 ZBTB18 CKS2 CHRNA3 SLC1A1 C2 CHN1 AGTR1 VWA5A CRABP1 PELI1 ADIRF SCD5 SAV1 PLAAT3 RBM6 PTGS1 IPO13 KLK7 TEX10 TFF3 OLFML2B RHOB LPAR1 LMAN2L
ERVMER34-1 CNOT4 PRKCQ APMAP OLFML3 SELENOP HBB PPBP STMN4 MYO1B DIPK1A ANKRD28 ZC3H13 F12 PIP IL1R1 DBN1 CTBP2 OPHN1
